# BRD-K54285697_-666_MCF7_24.0_h_10.0_um

Organism: Homo sapiens
Source: Harmonizome dataset LINCS L1000 CMAP Signatures of Differentially Expressed Genes for Small Molecules
Set type: small molecule perturbation
Association: gene-small molecule associations by differential expression of gene following small molecule perturbation
Measurement: gene expression by L1000 assay

Increased expression (21):
- DDIT4 (DNA damage inducible transcript 4)
- FCGBP (Fc gamma binding protein)
- MMP9 (matrix metallopeptidase 9)
- CD163 (CD163 molecule)
- STC1 (stanniocalcin 1)
- CPE (carboxypeptidase E)
- F13A1 (coagulation factor XIII A chain)
- TSKU (tsukushi, small leucine rich proteoglycan)
- SOX9 (SRY-box transcription factor 9)
- IFITM1 (interferon induced transmembrane protein 1)
- CLC (Charcot-Leyden crystal galectin)
- CKAP4 (cytoskeleton associated protein 4)
- NIBAN1 (niban apoptosis regulator 1)
- NCAM1 (neural cell adhesion molecule 1)
- GNAS (GNAS complex locus)
- CHI3L1 (chitinase 3 like 1)
- PHGDH (phosphoglycerate dehydrogenase)
- LYZ (lysozyme)
- CFD (complement factor D)
- BEX1 (brain expressed X-linked 1)
- BAX (BCL2 associated X, apoptosis regulator)

Decreased expression (40):
ABCC4, ACP3, ADI1, AMD1, ANP32E, ASPM, CAV1, CAV2, CCNE2, CDH1, DCPH1, DNAJB1, DYNLT3, EGR3, ETNK1, HACD2, HDGFL3, HSPH1, IDH3A, KIF14, KIF23, LDHB, MET, MSMB, MYOF,
NEDD4L, OPN3, RDH11, RPS11, SAR1B, SOAT1, SPAG1, STK3, STOM, STS, TIGAR, TOP2A, TSPYL5, XBP1, XPO7
